CPC013 MCF7 24H-BRD-K60379529-10.0
Homo sapiens, Enrichr library LINCS L1000 Chem Pert

Set type: genes differentially expressed after treatment with a drug or compound
Resource: https://clue.io/

Up-regulated or higher (33):
- ASAP2 (ArfGAP with SH3 domain, ankyrin repeat and PH domain 2)
- APMAP (adipocyte plasma membrane associated protein)
- UBQLN2 (ubiquilin 2)
- HIC2 (HIC ZBTB transcriptional repressor 2)
- TAF1A (TATA-box binding protein associated factor, RNA polymerase I subunit A)
- CD4 (CD4 molecule)
- NPRL3 (NPR3 like, GATOR1 complex subunit)
- TMEM230 (transmembrane protein 230)
- RAD50 (RAD50 double strand break repair protein)
- APOE (apolipoprotein E)
- SH3BP5 (SH3 domain binding protein 5)
- DDB1 (damage specific DNA binding protein 1)
- GNL3L (G protein nucleolar 3 like)
- ODR4 (odr-4 GPCR localization factor homolog)
- TCERG1 (transcription elongation regulator 1)
- DGCR6L (DiGeorge syndrome critical region gene 6 like)
- ANK1 (ankyrin 1)
- P4HA2 (prolyl 4-hydroxylase subunit alpha 2)
- CCR3 (C-C motif chemokine receptor 3)
- ABCC5 (ATP binding cassette subfamily C member 5)
- ADH5 (alcohol dehydrogenase 5 (class III), chi polypeptide)
- ACTL7A (actin like 7A)
- CCND2 (cyclin D2)
- ELOVL6 (ELOVL fatty acid elongase 6)
- PPP2R5B (protein phosphatase 2 regulatory subunit B'beta)
- EI24 (EI24 autophagy associated transmembrane protein)
- DCAF11 (DDB1 and CUL4 associated factor 11)
- ATP6V1E1 (ATPase H+ transporting V1 subunit E1)
- PNP (purine nucleoside phosphorylase)
- PLPBP (pyridoxal phosphate binding protein)
- SOX11 (SRY-box transcription factor 11)
- DUSP22 (dual specificity phosphatase 22)
- FRS2 (fibroblast growth factor receptor substrate 2)

Down-regulated or lower (30):
H2BC5, ATP5MJ, LSR, DNPH1, CDC14A, CLEC7A, BAD, STAT5B, TFDP1, WASF3, DAXX, GPATCH3, LAGE3, ATP6V1D, PSME2, MYL9, DUSP3, CD86, RAI14, ADCY2, ACTB, DPY19L2P2, PCMT1, CDKL5, TIMM17B,
ASB1, CES3, FERMT2, DEGS1, EIF5A
